Gene set: Ufenamate
Species: Homo sapiens
Database: Enrichr library LINCS L1000 Chem Pert Consensus Sigs
Set type: genes differentially expressed after treatment with a drug or compound
Resource: https://maayanlab.cloud/sigcom-lincs/#/Download

Up-regulated or higher (247):
SELENOP, RHOB, CLEC2B, SCGB1D2, SLC35E3, LSP1, GPR137B, PDLIM1, KCNJ15, LY75, MRPL57, AIM2, SEL1L3, VTCN1, GSTM3, DUSP11, MNAT1, PTPRZ1, SPON1, HOXB6, BAMBI, POLE2, MELK, MTFR1, ADH1B,
CFH, COTL1, HOXB2, GLDC, PEX3, PPA1, SCGB2A1, SET, GCA, MT1E, LXN, PFKL, PTPRN2, CD52, NDUFA8, IFI44, IARS2, PSMA1, SLC25A46, DNAJA3, AKAP7, ERLIN2, HES1, CD40, ZNF415,
AQP1, ELK3, STEAP1, SELL, PSMB7, PRDX2, PITPNC1, ANO10, VPREB3, PSMB3, RTN2, GABARAPL2, PROM1, TFPI, OSTM1, SLC35A5, CCR7, PRKAR2B, COMMD8, RARRES2, ARG1, RBM3, ERP44, LIPA, POLB,
MAGEA6, MAP7, HSBP1, WFDC2, DCK, ESRP1, TRIM22, TRIM13, CEACAM1, RSAD2, THBS2, PLAAT4, TOB1, IFITM3, DNMT3B, BEX4, IFITM1, TNFAIP6, MRPL22, CD320, MT1HL1, MICALL1, CA2, CLEC11A, MXRA5,
HOXB7, TNFSF10, PAK1, GSTP1, STEAP3, ALG6, CXCL11, EN1, PIGK, RUNX3, MT1F, UGCG, EPHA3, TMT1A, CRELD2, ENPP1, RBP1, CD200, FKBP14, GEMIN2, LEFTY1, IDO1, ESR1, TJP2, JADE2,
CA9, CCL2, XPO7, AOX1, PSMA3, CDC20, FABP4, SORD, CTSV, PDZD2, CHI3L1, TMEM267, RAB21, UBE2D1, STK17A, CA8, MYB, CLDN10, CD69, PSMA2, PTPN3, TEFM, PPP1R1A, HSPA2, FERMT1,
CASP8, GCH1, AK4, C7, DUSP22, TIMP3, CEACAM6, SPP1, RAB29, MAGEA1, DMAC2L, CEACAM5, TXNDC9, RGS3, SHROOM2, MAGEA12, PCK1, ASH2L, MRS2, CYBA, GINS1, KMO, NVL, PAX6, RRM2,
NOSIP, RUVBL1, SST, GDF3, UFM1, PTK2, MT1M, SF3B5, ZMYM2, RDH11, F2RL1, RAI14, CALML5, GBP1, RPA3, CXADR, IFI44L, PAQR3, CNIH4, PLEKHF2, TSNAX, GNPTAB, KRT23, MME, LY6E,
MANSC1, TNFSF4, EGR3, MATN2, AMIGO2, STRN3, STEAP1B, TOR1A, BEX1, IL1RAP, LDHA, CHRNA9, PTGER3, F2R, MRPS33, ATP6V1A, CRYAB, RASSF2, SGCB, DENND1B, GOLT1B, DOK5, HSDL2, MFAP3L, SNX10,
MT1H, CHMP1B, LYPLA1, MMP9, PPM1B, DLC1, HOPX, IFIT1, TMX1, CXCL10, SNX3, GGH, ADD3, CTBS, CXCL14, SCNN1A, LTF, MAGEA3, IFIT3, MAGEA4, RPS5, TXN

Down-regulated or lower (245):
GRIA2, FZD2, YBX3, SEMA3C, IGFBP2, SVIL, SPTBN1, GLUL, CAVIN1, CASC3, DVL1, DPAGT1, TGFBI, TM6SF1, APH1A, PRPF8, JPT2, PLA2G7, FLRT3, ANPEP, CERK, FKBP10, CITED1, TESK1, A2M,
TFPI2, IGFBP4, LUC7L3, CDK19, LIMCH1, SOBP, LSS, ABCC5, DLG5, GNA11, PILRB, NDRG1, NR2F1, METRN, KCTD12, NPIPA1, CXCL5, NSUN6, EEF1D, XK, PTPRE, CDK5RAP3, LOXL2, RHOBTB3, SOX9,
EFNA1, AREG, PRKCA, ADGRL2, KRT19, DPY19L1, SPEN, CXCL2, TMEM45A, TARDBP, HNRNPA0, GAS6, PSMD3, NSD2, HNRNPA3, KDM3A, CLDN8, ST3GAL5, CD1E, MCOLN1, ATP2A2, SFN, TARBP1, SLC75A1, LAMB2,
RPL10, TMPRSS2, WDR6, PAN2, UBR7, RRS1, GUSB, BRD2, MYH3, FEM1B, NUPR1, TNFRSF12A, PLXNA2, DVL3, SMCO4, ZMIZ1, WT1, CREB3L2, SLC7A11, RPS6KA2, IRAK1, CYP1B1, IGFBP1, ADAM9, IGF2BP3,
FGG, SPATS2L, APLP2, EIF5A, SRC, CD1C, INSR, GATA6, SLC1A5, ALDH1A1, TPD52L2, ACTC1, KCNK3, C1QB, AKR1C2, USP48, FHL1, TBC1D9, PI3, ZNF532, EFNB2, RSRP1, ATP11B, LONP1, CD93,
ABCC3, FIS1, AKAP1, CPA3, AKAP12, SCD, FCGR2B, HHEX, AKR1C1, MALT1, PEG10, CTSZ, CCNL2, CCL18, EIF5B, MST1, AKR1C3, P4HTM, ODC1, COPG1, RGS4, MCUR1, VSIG4, COL4A5, ASNS,
AKR1B10, SRSF1, HLA-B, RASA4, CTBP2, AGTR1, EPHA2, EGFL6, MEIS2, EIF3A, NRCAM, UBE3B, LSM5, PCK2, HS3ST2, TBC1D8, FOSL2, ALDH1A2, F13A1, EYA1, C1QA, ITGB4, OLFM4, PLXND1, SFTPB,
NCAM1, HK2, PPARG, IGSF1, DKK1, LGALS3, SNRNP200, PRP4K, WDR37, CD163, GABRE, NBPF10, COL3A1, COL4A6, CXCL3, NTRK2, HLA-DQA1, FAM50A, AGR2, UPF3B, DNM1L, EIF4G3, IMPDH2, DSP, FKBP5,
OGT, HPGD, GPD1L, VEGFA, TGM2, EXT1, GPATCH8, SERPINB2, CTNNAL1, CCL20, PMP22, CSGALNACT1, RIN2, GOLGA8A, HSPG2, HERC2, ACLY, LRRFIP1, TGFBR2, CUX1, NAV2, TIMELESS, PFKP, PSRC1, AOPEP,
MYO5C, CYP24A1, AQP3, TAF1D, HERPUD1, DACH1, PPP1R3C, RRBP1, CBX5, PGC, G6PD, SSBP2, MTUS1, ZNF395, NRP1, CXCL1, ATXN1, KAT6B, SHB, TRIM29
